Set: CRCGN010_HEPG2_24H:A13
Species: Homo sapiens
Database: Harmonizome dataset Carcinogenome Chemical Perturbation Carcinogenicity Signatures
Description: hexachlorobenzene 2.0 um perturbation at 24 h in HEPG2 (Carcinogenome)
Set type: small molecule perturbation
Association: gene-small molecule perturbation associations by differential expression of gene following small molecule perturbation
Measurement: gene expression by L1000 assay

Increased expression (33):
KCNK1, NUDT9, CSK, GPER1, CXCL2, DYNLT3, HERC6, ADGRE5, STK10, SNAP25, MAP7, BAX, E2F2, MICALL1, DYRK3, LOC122526780, DIPK1A, EVL, KLHL9, HLA-DMA, H2BC12, ATP11B, SNX7, IKBKE, TLN1,
NUP133, MAPKAPK5, C2CD2, GPATCH8, GRWD1, CDC45, ADH5, XYLT2

Decreased expression (40):
VAT1, HMGCS1, DNAJA3, OXA1L, PPP2R3C, SLC25A13, TLCD3A, SLC35A1, ADI1, PCNA, ARID5B, DDIT4, MAPK13, LDHD, CCNB2, DCK, TARBP1, HSD17B11, SPAG4, SPDEF, LSM5, KLK5, MS4A3, FIS1, ATP6V0C,
KCTD2, MT1F, TCTN1, NT5DC2, ATP6V0B, HYOU1, CCT5, PPP2R5E, MT1E, SIRT2, CLEC5A, MT1G, CRELD2, PILRB, PPT1
